Organism: Mus musculus
Source: Enrichr library HDSigDB Mouse 2021
Set type: gene signatures collected for Huntington's disease research
Resource: https://www.hdinhd.org/

Genes (518):
Abhd12, Abhd12b, Ablim2, Acap3, Ace, Acsl6, Adam23, Adcy1, Adcy5, Add2, Adgrl3, Adrb1, Aff3, Agap2, Agap3, Akap5, Akirin2, Amer3, Ankrd33b, Ankrd34a, Anks1b, Ap2a1, Apba1, Arf3, Arglu1,
Arhgap20, Arhgap32, Arhgef7, Arl6, Armcx4, Arpc5l, Arpp21, Asphd2, Atad1, Atcay, Atl1, Atp2b2, Atp8a2, Atpaf1, B3galnt1, B3glct, B3gnt2, B4galt6, Bcat1, Bcl11a, Bcl11b, Bcr, Bend6, Bmpr2, Brsk2,
Brwd1, Bspry, Btbd10, Btbd9, C1qtnf4, Cacna1b, Cacna1c, Cacna1e, Cacnb4, Cacng4, Cacng8, Cadps, Caln1, Camk1d, Camk4, Camkk1, Carmil2, Carnmt1, Ccdc34, Ccdc6, Ccdc88c, Ccm2, Ccny, Cdh8, Celf2,
Celf4, Celf5, Cenpv, Cfc1, Chmp3, Chrm1, Ciart, Clip3, Cnfn, Cnih2, Cnksr2, Cnst, Cntnap3, Cplx1, Cplx2, Cpne5, Cpt1c, Cracdl, Csmd1, Csrnp3, Ctxn1, Cxcl14, Cyb5b, Cycs, Cyp4x1,
Cyria, Dab2ip, Dach1, Dach2, Dcc, Dclk1, Dclk3, Ddx54, Dennd1b, Dgat2, Dgke, Dgkh, Dgki, Dio2, Diras1, Dlc1, Dlg2, Dlgap1, Dlgap3, Dlx6, Dnajc12, Dnajc5, Dok6, Dpp6, Dpysl5,
Dtnbp1, Efna5, Efr3b, Eid2, Elavl1, Elmod1, Ensa, Epb41l4b, Epha4, Epha7, Ephb1, Ephx4, Erich3, Exosc6, Fam162a, Fam168b, Far2, Fat3, Faxc, Fbll1, Fbxl16, Fbxl18, Fbxl19, Fbxo16, Fbxo44,
Fgf14, Fkbp11, Flt4, Foxp1, Foxp2, Fras1, Frmpd4, G2e3, Gabra1, Gabra4, Gabrb2, Gabrb3, Gabrd, Galnt17, Gda, Gdap1, Gfod1, Gfra1, Gjb6, Glcci1, Glrb, Glt1d1, Gng7, Golt1a, Gpd2,
Gpr137c, Gpr155, Gpr158, Gpr27, Gpr85, Gprasp2, Gria2, Gria3, Grin2a, Gskip, Gtf2h5, Gucy1a1, Habp4, Henmt1, Hes5, Homer1, Hook1, Hs3st4, Hs3st5, Hs6st2, Hs6st3, Huwe1, Ids, Igfbpl1, Il17ra,
Inpp4a, Insyn1, Islr2, Itfg1, Jakmip1, Jph1, Jph3, Jph4, Jpt1, Kcna1, Kcna2, Kcnc1, Kcnc3, Kcnh3, Kcnip2, Kcnip4, Kcnma1, Kcnq5, Kctd1, Kctd4, Kif1a, Kif5a, Kifc2, Kiss1r, Klhl13,
Klhl29, Krt222, Ksr2, Lhfpl3, Lhfpl4, Lin7b, Lingo1, Lmtk2, Lnp1, Lnx1, Lonrf2, Lpcat4, Lpgat1, Lratd1, Lrp3, Lrrc10b, Lrrc4b, Lrrc4c, Lrrc7, Lrrc73, Lrrtm1, Macrod2, Magee1, Mal2, Maneal,
Map2, Map4, Map7d2, Mapk1, Mapk9, Marchf4, Meg3, Mettl9, Miat, Micu3, Mir100hg, Mpc2, Msantd1, Mta3, Mxra7, Myo5a, Mzt1, Napb, Nbea, Nceh1, Ncs1, Ndfip1, Ndfip2, Ndrg3, Ndufa10,
Nedd4l, Negr1, Neto1, Neto2, Nexmif, Ngef, Nme7, Nos1, Nrip3, Nrsn1, Nrxn3, Nt5c3b, Ntrk2, Oaf, Obscn, Ociad1, Ociad2, Ola1, Olfm2, Onecut2, Oprk1, Orai2, Osbpl8, Pacsin1, Parm1,
Pcdh10, Pcdh7, Pcdha1, Pcdha10, Pcdha11, Pcdha2, Pcdha3, Pcdha4b, Pcdha5, Pcdha6, Pcdha7, Pcdha8, Pcdha9, Pcdhac1, Pcdhac2, Pcp4l1, Pde7b, Pdp1, Pdpk1, Pdxp, Pdzd2, Pdzd4, Peli3, Pgap4, Pgm2l1,
Phactr1, Phf20l1, Pianp, Pitpnm3, Pkia, Plcxd2, Plekha6, Plppr5, Plxna4, Pmepa1, Pnck, Pnkd, Pou6f1, Ppargc1b, Ppp1r1a, Ppp1r1b, Ppp1r37, Ppp1r9a, Ppp1r9b, Ppp2r2c, Ppp4r4, Prag1, Prickle1, Prkaa2, Prkag2,
Prkcb, Prkce, Prkcg, Prlr, Prmt8, Prrt1, Prrt2, Ptpdc1, Ptpn5, Pwwp2b, Qsox1, Rab11fip4, Rab27b, Rab39b, Rab40c, Rab6b, Rab9b, Rabl6, Ralgapa2, Rasd2, Rasl10b, Rbfox1, Rbfox3, Rbm20, Rem2,
Reps2, Rerg, Rexo1, Rgs7bp, Rgs8, Rhbdd2, Ric8b, Rims1, Rims4, Rnf112, Rnf123, Rnf150, Rnf157, Robo2, Rpl27a, Rps6ka6, Rtl5, Rundc1, Rundc3b, Samd5, Sap30l, Scai, Scn2a, Scn2b, Scn4b,
Scn8a, Scrt1, Sema6b, Septin3, Sertad4, Sez6, Sez6l2, Sgip1, Sgpp2, Sgsm1, Sh2d5, Sh3bp1, Sh3rf2, Shank2, Shank3, Shisa7, Shisa9, Slc16a14, Slc25a23, Slc2a13, Slc32a1, Slc35d3, Slc35f1, Slc35f3, Slitrk4,
Slitrk6, Smim10l2a, Smoc2, Snca, Snrpn, Sntg1, Sorbs2, Sorcs1, Sowaha, Sphkap, Spred1, Spryd3, Sptbn4, Srrm3, Ssbp2, Ssbp4, St7, St7l, St8sia3, Steap2, Stk32c, Stmn3, Strip2, Strn, Stx1b,
Stxbp5l, Susd4, Sv2b, Svip, Svop, Syn2, Syndig1l, Syne1, Syngap1, Synpo, Synpr, Syt12, Syt3, Syt4, Syt6, Syt7, Sytl5, Taf4b, Tanc2, Tbc1d16, Tbcd, Tbl1xr1, Tbrg1, Tdrd9, Tef,
Tenm2, Tespa1, Tiam2, Tlnrd1, Tmem121b, Tmem130, Tmem132b, Tmem132d, Tmem196, Tmem200b, Tmem25, Tmem63c, Tmtc1, Tpbgl, Tpcn2, Tpm3, Trappc6b, Trerf1, Trnp1, Ttc7b, Ttyh3, Tusc3, Ube2k, Ube2ql1, Unc13a,
Unc5a, Unc5d, Unc79, Unc80, Vat1l, Vps13a, Vps53, Vstm2a, Vstm2l, Wipf3, Wscd2, Xkr4, Yjefn3, Ypel1, Ywhag, Zbtb45, Zcchc12, Zdhhc23

Gene list: Genes Down-Regulated In HD Grade 3 Markers In Human Caudate Nucleus (HG-U133B) GSE3790
Study: GSE3790
